succinylsulfathiazole-2166
Homo sapiens, Harmonizome dataset CMAP Signatures of Differentially Expressed Genes for Small Molecules

Set type: small molecule perturbation
Association: gene-small molecule associations by differential expression of gene following small molecule perturbation
Measurement: gene expression by microarray

Increased expression (97):
CGA, PELP1, VAV2, FBXL2, MPDZ, MLLT10, HHIPL2, MCAM, HIGD2A, GAS2L1, SYT1, RARRES2, PLPP3, ZCWPW1, ALDH3A1, PAPSS2, PALS1, GJA4, CHRNA10, PRELP, PLD1, EIF1AY, CYP17A1, CCL27, SCN10A,
PSG4, TLN2, TMEM63A, PDE4DIP, TADA3, MAL, INHBA, NMT2, MEAK7, GNRH1, IFI6, UCP1, RBFOX1, GPRC5C, SYNE1, LMTK1, SHB, HAND2-AS1, ZNF580, PPARD, KMO, TAPT1, PRKCQ, STK11, SPAG8,
MMP3, NTRK2, NFKB2, CD6, VWA1, NCR2, PRKCZ, PTCRA, DNAAF1, ALDOB, GULP1, SPINK2, RIMS2, SLC10A1, NPR3, BMP1, MCPH1, USP29, CD68, CNGB3, ARHGAP44, NEK11, TAOK2, FLJ11292, SLC16A5,
SYN3, TJAP1, ZNF688, OAS2, AGPAT4, BTN3A1, CGREF1, WSCD1, PLEKHF1, PAX2, ZBP1, RTL8A, ATF7IP, SLC6A8, RRN3P1, AREG, SULF1, TBCD, ADGRE1, CFAP410, GPR20, DSPP

Decreased expression (99):
- SERPINB10 (serpin family B member 10)
- GTF3C4 (general transcription factor IIIC subunit 4)
- AKTIP (AKT interacting protein)
- LIG4 (DNA ligase 4)
- B3GNT2 (UDP-GlcNAc:betaGal beta-1,3-N-acetylglucosaminyltransferase 2)
- SEMA4D (semaphorin 4D)
- TLR4 (toll like receptor 4)
- NXPE3 (neurexophilin and PC-esterase domain family member 3)
- MAN2A1 (mannosidase alpha class 2A member 1)
- AIDA (axin interactor, dorsalization associated)
- BPNT2 (3'(2'), 5'-bisphosphate nucleotidase 2)
- CLEC4E (C-type lectin domain family 4 member E)
- CTDP1 (CTD phosphatase 1)
- GNG7 (G protein subunit gamma 7)
- IPO8 (importin 8)
- LMNB1 (lamin B1)
- PIK3CA (phosphatidylinositol-4,5-bisphosphate 3-kinase catalytic subunit alpha)
- INCENP (inner centromere protein)
- GCH1 (GTP cyclohydrolase 1)
- KCTD20 (potassium channel tetramerization domain containing 20)
- CTSD (cathepsin D)
- CHM (CHM Rab escort protein)
- AEN (apoptosis enhancing nuclease)
- SLC25A40 (solute carrier family 25 member 40)
- JAK2 (Janus kinase 2)
- PSAT1 (phosphoserine aminotransferase 1)
- TMEM38B (transmembrane protein 38B)
- LY6E (lymphocyte antigen 6 family member E)
- ABITRAM (actin binding transcription modulator)
- ABHD17B (abhydrolase domain containing 17B, depalmitoylase)
- ASPN (asporin)
- CPAP (centrosome assembly and centriole elongation protein)
- SLC16A4 (solute carrier family 16 member 4)
- MAGEF1 (MAGE family member F1)
- SNX29P2 (sorting nexin 29 pseudogene 2)
- MINDY3 (MINDY lysine 48 deubiquitinase 3)
- ZNF74 (zinc finger protein 74)
- PNOC (prepronociceptin)
- ACO1 (aconitase 1)
- TRPV2 (transient receptor potential cation channel subfamily V member 2)
- STARD3 (StAR related lipid transfer domain containing 3)
- KCNA3 (potassium voltage-gated channel subfamily A member 3)
- YY2 (YY2 transcription factor)
- CHEK2 (checkpoint kinase 2)
- FKBPL (FKBP prolyl isomerase like)
- PGM3 (phosphoglucomutase 3)
- SIDT1 (SID1 transmembrane family member 1)
- ADAM15 (ADAM metallopeptidase domain 15)
- KDM7A (lysine demethylase 7A)
- GNA13 (G protein subunit alpha 13)
- TCTN1 (tectonic family member 1)
- ADTRP (androgen dependent TFPI regulating protein)
- TMEM242 (transmembrane protein 242)
- DDA1 (DET1 and DDB1 associated 1)
- TRPC4AP (transient receptor potential cation channel subfamily C member 4 associated protein)
- EPHB6 (EPH receptor B6)
- MFHAS1 (multifunctional ROCO family signaling regulator 1)
- TBC1D17 (TBC1 domain family member 17)
- ZNF480 (zinc finger protein 480)
- NECAB3 (N-terminal EF-hand calcium binding protein 3)
- VPS33A (VPS33A core subunit of CORVET and HOPS complexes)
- GID4 (GID complex subunit 4 homolog)
- RPUSD2 (RNA pseudouridine synthase domain containing 2)
- NR1H3 (nuclear receptor subfamily 1 group H member 3)
- GIT1 (GIT ArfGAP 1)
- BRIP1 (BRCA1 interacting DNA helicase 1)
- APOBEC3C (apolipoprotein B mRNA editing enzyme catalytic subunit 3C)
- ATAD5 (ATPase family AAA domain containing 5)
- DYM (dymeclin)
- NEAT1 (nuclear paraspeckle assembly transcript 1)
- PITPNM1 (phosphatidylinositol transfer protein membrane associated 1)
- PARPBP (PARP1 binding protein)
- R3HCC1L (R3H domain and coiled-coil containing 1 like)
- UGGT1 (UDP-glucose glycoprotein glucosyltransferase 1)
- EXOC2 (exocyst complex component 2)
- ERCC6L (ERCC excision repair 6 like DNA helicase)
- PDZD7 (PDZ domain containing 7)
- EXOC5 (exocyst complex component 5)
- ZBTB6 (zinc finger and BTB domain containing 6)
- EIF2S3 (eukaryotic translation initiation factor 2 subunit gamma)
- IL11RA (interleukin 11 receptor subunit alpha)
- TAF4B (TATA-box binding protein associated factor 4b)
- ZNF227 (zinc finger protein 227)
- GTF2I (general transcription factor IIi)
- MAP3K2 (mitogen-activated protein kinase kinase kinase 2)
- SALL2 (spalt like transcription factor 2)
- SERGEF (secretion regulating guanine nucleotide exchange factor)
- CEP295 (centrosomal protein 295)
- PDLIM2 (PDZ and LIM domain 2)
- CHMP6 (charged multivesicular body protein 6)
- EMSY (EMSY transcriptional repressor, BRCA2 interacting)
- PPP4R3B (protein phosphatase 4 regulatory subunit 3B)
- ACAD10 (acyl-CoA dehydrogenase family member 10)
- UTRN (utrophin)
- PIK3R5 (phosphoinositide-3-kinase regulatory subunit 5)
- APOBR (apolipoprotein B receptor)
- DCAF13 (DDB1 and CUL4 associated factor 13)
- ZNF552 (zinc finger protein 552)
- ZNF675 (zinc finger protein 675)
